Organism: Homo sapiens
Source: Harmonizome dataset Carcinogenome Chemical Perturbation Carcinogenicity Signatures
Set type: small molecule perturbation
Association: gene-small molecule perturbation associations by differential expression of gene following small molecule perturbation
Measurement: gene expression by L1000 assay

Increased expression (627):
DDX42, PEX11A, EAPP, SSBP2, NUDT9, COMP, BTK, MOK, KDM5D, EIF1AY, DDX3Y, SPTSSA, PSMA6, CEBPD, IFT20, TBXA2R, SRC, DENND2D, GEMIN2, USP9Y, SYNJ2BP, ARF6, SRP54, RMND1, UTY,
IL7, DAAM1, OSGEP, NUBPL, FAM50B, MBIP, BAMBI, CRIPT, RAB17, ZFY, PID1, BIK, TMEM14A, SAV1, LAMTOR5, SLC27A2, FUT8, P2RX1, MRPL18, VSIG10, PLEKHF2, LMNA, CENPX, SUMO4, TBC1D15,
ATXN3, IREB2, GRAMD4, H2BC12, MKNK1, NTHL1, PLXNB2, TMEM106C, PIR, MRPL48, FRG1, VANGL1, CD58, LSM1, CALB1, BARD1, WARS2, KLF6, PUS7L, RAB20, MED7, BAZ1A, DPEP1, PSMB3, ZNHIT3,
KLRC1, ADH1C, RBM47, JAK2, NINJ2, PRKX, THUMPD2, CLEC4A, PNPO, GP9, POGLUT2, HSPA4L, GUCY1B1, PPCS, OGFRL1, PTS, NFU1, ADCY7, EGLN2, CRLF1, H2AC7, PRRX2, AFTPH, CSNK1A1, PDXDC1,
RAB27B, SLC25A16, POLR2H, SREK1IP1, SAP30, SLC25A17, COA7, ZFP30, NUDT6, POLR2D, RNF19A, MEF2A, MANEA, TMSB4Y, SMYD3, PEX13, UGT2B15, ERH, CD226, TOPORS, FFAR2, RBX1, CTDSP1, TGDS, RBFA,
TOMM22, TRMT112, TBXT, MRPL58, CENPC, SGSH, PLEKHO2, NCF4, EID1, GGNBP2, ARHGAP5, PRPS2, CCNT2, VIPAS39, EVL, CENPM, NEDD8, ANAPC15, LGALSL, TCF20, MAP2K5, IMPACT, TRAFD1, NSG1, PRPF3,
PRPF39, SCAF8, H2BC9, XRCC4, MCAM, TOM1L1, PRORP, AZIN2, PDK3, CCNA1, INPP5F, KHK, EHHADH, EXOSC5, SLCO4C1, UEVLD, AARSD1, HMGCS2, SYTL3, TASP1, IGSF6, DTYMK, ULK1, HOXC4, CFHR2,
H2BC4, KIAA0319L, CUL4A, ZC3H7A, ABI2, CLN3, ALCAM, EGLN3, AATF, CPT1A, ZNF706, TOX3, ANKRD49, FCER2, TOR4A, CLOCK, CBY1, RFX5, KRT9, GOLGA1, GEMIN6, GRAMD1C, TBCB, MMP23B, UBXN8,
TENT2, TACO1, SMARCE1, TSC1, CASP6, RESF1, ZNF710, TEX30, VCPKMT, AKIP1, MSRB1, KRR1, CABYR, IQCB1, ITGBL1, PACSIN2, SMYD2, DHRS4, TNFAIP8L2-SCNM1, KCNK5, LTC4S, ATG2B, COQ8A, FN3KRP, GPATCH2,
ANPEP, ITPA, SLC25A44, UBR5, COL2A1, YWHAH, ENG, SDC4, SLC6A13, CYTH2, GTF2B, STRN3, PPIH, KHDRBS3, KCNA5, ZBTB43, PCTP, NQO1, SOCS6, CASP7, RAB13, ELF2, GSTT1, SERPINC1, TRNAU1AP,
ADPRM, NDC1, DKKL1, AP4S1, PTAFR, CASP4, MYO19, POLR2F, NME6, VDR, GATA4, ARHGAP10, RNF25, SPC25, KATNA1, PTPN14, SOWAHC, PECR, NR1D1, ITGA5, WNT5A, CYB5A, FSCN1, TNS2, KCTD2,
TMEM267, NEIL3, PPP3R1, YAP1, CNTLN, STAM2, TLE3, CRYM, EFHD1, FKBP3, CAVIN1, CSPP1, SKAP2, TNFRSF14, PARP2, NACC2, SCYL3, LASP1, RNF19B, SGMS1, DMAP1, CKLF-CMTM1, ATG14, LYRM4, PIP5K1C,
CCS, IRF9, SELENOW, AMT, UGT2B17, SYBU, TTPA, APOA2, RAB3GAP1, TTC27, PLA1A, PTTG1IP, VPS33A, GIPC2, TMEM14B, DGKD, FCER1A, PCYT1A, ZSCAN16, PTPN9, INPP5E, MT1G, SPRY2, KXD1, MAPKAP1,
TRAPPC6A, NR2F2, CIDEB, CLN5, NFKBIL1, MRPL44, TMEM186, CYP2J2, SNRPC, COX16, SLCO1B1, PALS2, RPS4Y1, BABAM1, SDHAF3, TAF12, SLC38A6, GP1BA, PAGR1, UST, CAMTA2, ASMTL, SIRT6, GMPR2, PPP3CC,
JPT1, PSMC6, GFI1B, NAB1, ITGA2B, FKBP9, TGFBI, LDOC1, NXF3, IGFBP6, ZNRF2, APOD, SLC1A5, UPB1, HTN3, MEAF6, TNFRSF4, GPALPP1, MYNN, DDX24, ABCC4, NUDT19, SLC25A14, AMACR, OCLN,
DENND4A, PGAP4, PNN, TLR1, HPX, EIF2B5, VSTM4, ACTN4, MFHAS1, CCDC81, CD9, RAB15, LIAS, PIK3R5, CCNO, YIPF4, PMF1-BGLAP, CCDC59, NDUFB7, H2AC6, LRRC31, GPHN, ACVR2A, STXBP3, GPRC5C,
RBM7, PSMA5, COA3, H1-2, AEBP1, ZBTB6, TMEM126B, FAM13A, OSGIN2, CDC37L1, GOSR1, HOOK1, DAO, TRMT1L, UNKL, PSMD11, CTDP1, ERCC3, IRX5, PTPN20, MAD2L1, STATH, MRPL11, TBC1D22A, PDE6D,
VKORC1, BSPRY, STIL, STK17B, AHCYL1, LMBRD1, FOXL2, CIRSR, DRC9, TLK1, SLC22A5, DHRS1, DDX10, LILRB2, MED6, TYR, ITPR1, DCTN5, ZMAT3, TMPRSS3, CCDC186, DCLRE1B, FLVCR2, P2RY14, ZHX3,
GBP2, MRPL34, PSPC1, KAT7, MRFAP1L1, HIKESHI, SLC39A8, MRPL30, CSDC2, CCDC51, IFI30, MAFG, LINS1, KMO, BRIX1, SNAPC1, TBPL1, HCCS, BCL2L2, SDAD1, CBX5, SHPK, DNAAF2, ZNF410, NAXD,
NLGN4X, GALR3, VWA5A, COIL, INHBE, FLOT1, ASXL2, RTP4, CALCOCO1, ETV5, VAMP8, COPS7A, SLC35C1, RLF, MED27, TMEM134, NUDT2, GAS6, SNW1, CYP1B1, METTL8, DCPH1, ASH1L, EXOSC9, NDUFS3,
DYNC1LI2, FGF21, KNG1, SLC12A2, PSMB5, ETNK1, HIBCH, CALB2, HMX1, GIN1, NID2, UTP6, RAP2A, ARHGAP11A, BCCIP, GBA3, BLK, SLC35A3, UGT2A3, HOXC6, BATF3, TAF9, ATP5MC1, CLIP3, ID4,
LUC7L3, UTP11, CRIM1, WWP1, UQCRH, MRNIP, SDHAF1, EHD4, PEX3, NUBP2, ST6GALNAC2, GPBP1L1, PAPSS1, CRTC3, RHOB, CFAP298, GSR, DCAF17, TMEM160, ETAA1, AHCTF1, IGFBP4, MFF, STOML2, ADGRE2,
KCNN4, SSB, DAPK1, CCDC198, PLEKHS1, MGMT, RPS6KA5, CBX6, IPPK, FHOD1, PSMC5, BRWD1, PCSK5, UBA6, DOCK5, SERTAD3, DDA1, COMMD9, CGREF1, THAP1, ANKZF1, PRKCZ, NUP54, GLIPR1, SUMO1,
PF4, ARHGEF10L, CEP57, TNFAIP8, CISH, DGUOK, FRK, P4HA1, TPD52L1, CTSH, BMP6, ASF1A, ZNF280D, TRIM15, SUPT16H, RALGAPA1, DZIP1, RRAD, COLEC11, MATCAP2, YIF1B, DPYSL2, MYG1, VPS33B, CCNP,
OBI1, CPNE2, MYRIP, DAAM2, SYNRG, TSPAN8, DOLK, VRK1, CD300A, ZBTB22, RRAGC, FLG, EMP3, AK4, MCAT, ATP6V1G1, PMVK, APCS, TTF1, CNTRL, AGPS, DHX57, INTS7, KDM3B, STAT1,
HPR, GCNT1

Decreased expression (584):
LDHD, CCDC86, YME1L1, GNAS, G3BP1, ACAA1, SMC1A, NELFCD, COG5, PUS7, PLTP, LAMB1, RALGAPB, DNAJB9, MON1B, SMARCA1, RPN2, MYH7B, TM9SF4, GOT2, DNAJC2, PCSK1, CHAMP1, PRKRIP1, UCKL1,
RPLP2, APOLD1, SPG11, BCAP29, MARCHF5, LSM8, SLC6A14, EGFL6, NAMPT, XRCC2, ALDH4A1, DUS4L, RAB5IF, CXADR, GSTK1, ACP2, UBE2V1, MSMO1, PIGT, ASXL1, UBA1, PTCD3, ACTR8, CBLL1, NDUFB11,
PPM1H, SNTB2, HLA-A, PRPF19, IGF2, SSBP1, GCC1, DDX3X, MIS12, IFRD1, ATP5F1C, CSE1L, IL6, STC1, TAC1, LOC124905557, CCNG1, SH3BGRL3, ELMO2, PJA1, KDM5C, PCDH8, PSMC2, GYS1, ATP6V0E2,
UPK3B, PRAME, NDUFS1, GCSH, PHF11, BACH2, CYP46A1, BYSL, SNX7, STAU1, FSTL1, COX5A, MEPCE, MMADHC, FBXL6, KARS1, POMZP3, TMEM168, POLR2J3, DHCR7, PRKACB, DDX41, CDCP1, PLEKHA4, AKR1B1,
CCND2, ATP5F1E, PPM1E, TDP2, WAC, OGDH, APEH, FAM13B, PRPF8, ELSPBP1, PTN, TMEM164, RSRP1, ABHD17A, PCDHB3, JAM2, UBE4A, RBM15B, PIP4K2A, KIF3B, POU4F1, IMMT, AASS, JAKMIP2, SPARCL1,
SLC29A2, CS, PDF, ANKRD26, SRFBP1, NR4A2, ZNF22, SRP9, RANBP10, PSMD7, CHMP7, GTPBP2, GPR161, VBP1, BMP7, ZFP36L2, SFRP5, EMX2, ANGPT2, MYD88, NBPF3, IDI1, RNF43, PATZ1, FOXM1,
BCAT1, AGK, GRINA, USP9X, SLC10A3, EDN3, TGFBR3, PMPCB, DNAJA1, CXCR5, ADAM8, CTNNA2, SCN5A, CDK16, CEMIP, ARHGDIA, MDH2, MYH15, SERINC1, FZD2, ATAD2, YPEL1, ORC6, SPRING1, GNB2,
DNM2, MARK1, INS, AAR2, RBM28, NCAPG2, CCNE1, TSEN2, SCG3, AGTR2, NUAK1, PARD3, XPOT, MAGEA4, IL2RA, DPP6, HIRA, SLC35G2, IARS1, FAM3C, ITM2B, CUL2, SEC14L2, LARP6, POPDC2,
PCP4, ACOT8, ARMCX3, ISOC2, PCYOX1L, KCNA4, CREM, AKIRIN1, PDPN, PDIA6, DDX27, FXYD7, TENT5C, VPS9D1, PPARGC1A, ADRM1, SLC2A4RG, FGF9, BSG, ATOX1, COLGALT2, SYNPO2L, GALNS, HLA-E, HYAL2,
HRH2, POLL, PEMT, RIC8A, GPR37L1, LIME1, PLEKHA1, PARP12, CLUH, ZNF189, NGFR, CSRNP3, LRRC2, SSR4, SRPK2, SULT2B1, MKNK2, ZNF536, LSM14B, ID1, SCRIB, PIK3R1, MSANTD3-TMEFF1, A2M, VPS4A,
CITED1, CSF3, IMPDH1, HLA-DPA1, CDKN1C, PITPNM1, VLDLR, S1PR5, FOXI1, CANX, NABP2, BEST1, CLTCL1, MAT2B, ANKRD11, HRC, IL17B, RASA4, RIC3, HLA-B, IL1RAPL1, RCAN3, FXYD1, TMEM121, TMEM74B,
GPR22, MSLN, PCDH9, AHCY, PRELID3B, GRIA2, ZNF185, ABI1, MAN2A1, SEC23B, CKMT2, TMEM39B, FZD10, ICE1, KRT5, SHROOM2, LGSN, RINT1, MED14, DSN1, SIPA1, GAR1, PHLDA3, RPL28, GABRA5,
PRKAR1A, EIF4H, LPAR1, SDCBP, HIVEP1, PI3, LIMD2, IVNS1ABP, UPK1B, GCNT3, MAPK8IP1, PGAP6, CCL18, CPB1, NECAB3, GPHRA, PI15, SNUPN, MPPE1, TCN2, GHITM, NIPSNAP2, ZNF286A, FCN3, PSD4,
DDX11, IPO7, ANOS1, EMCN, MAGEA11, HLA-DRB3, TBC1D1, PLAGL2, ADGRF1, PIGP, SLC25A3, SLC52A2, MMP7, COQ6, CNGA1, PI4KA, RNF10, SEH1L, DACH1, COL5A3, CD81, LOC128031832, ASF1B, ADISSP, LRRC17,
METTL25B, NOP2, CNKSR3, MSRB2, ANKFY1, RTCA, B3GAT1, TAC4, LHCGR, RHBDF2, TMEM120B, SRP14, MEN1, MOXD1, ENPP2, TMEM255A, KIF13B, NR4A3, PUF60, CUL4B, HACL2, OSBP, SLC26A3, ZNF248, CUEDC2,
ERBB2, SEPTIN9, HINT1, NUDT15, SEC61A1, UBA3, FEN1, MYOZ2, PLEKHA2, APPL2, PNMA8A, SPCS2, DAPL1, ACP6, TNS3, DCX, SMYD5, SRPRA, COPS5, SYNGR1, SCD5, PARP4, CDK5R2, RANGAP1, HLA-C,
KIF21B, QARS1, POLD1, RBBP8, PILRB, CMTR1, SERPINF2, DTX2, KLHL4, SOD2, MCCC1, UNG, EBF2, PHYH, ACAD10, PPP1R11, CLASRP, CCT5, RNF44, YES1, HADHB, CD74, APLP2, IL22RA1, ZNF276,
KIN, AGO2, CHST7, LOC128966570, FNTA, UBE2A, COPZ1, ACSL6, CTR9, CSRP3, BTBD1, CPOX, MPPED2, ARMCX1, DENND2A, PTDSS2, LMO1, NPPA, BZW1, RAN, ACO1, BABAM2, AGER, SLC39A4, ALOX15B,
SLC35A5, SEPTIN6, UTRN, ARG2, EPHB6, POM121C, COQ9, PPM1F, ERCC4, RSPH10B2, VPS26A, PRDX2, NAA10, TNFRSF10B, NCSTN, NEFL, BCL2L1, CD163, PIK3R4, ADGRG1, EFHD2, COTL1, GDI2, PCBP4, HLTF,
EMID1, HSPA13, NKX2-5, VPS53, KCMF1, CEACAM8, PRSS23, IL20RA, TMEM41B, EHBP1L1, ADGRF5, PLA2G2D, GEMIN4, GLTP, THEM6, ZBED8, HSP90AB1, ALAS2, DPP8, GINS1, CEP112, PPRC1, JCAD, TBX4, MAGED4B,
PCDHA10, ZAP70, KRT14, SLC8B1, SPINT4, ARFGEF2, IPO4, THEMIS2, SH3GL3, TRRAP, ABHD10, HEATR1, ZNF750, CIB2, ITIH5, TTC28, UBXN2B, MYCT1, CCNI, MAF, DDB2, CDA, CD247, MEGF8, ABCG1,
ABHD3, PKIA, ALK, SERBP1, P2RY1, PLCG1, E2F1, IFNB1, ZNF592, CDK5, AKAP11, CTNNBIP1, ZSWIM8, CMTM6, CLDN11, P4HB, PTX3, TUBB2B, ZXDB, CD8B, NUP98, TNNI3, TROAP, SLCO1C1, WDR33,
ANK1, ARMCX2, ZNF652, GCDH, HSF1, LPAR4, CAPZA2, EPN1, DPM1, ATP5F1B, RPL38, HMGN1, OGFR, SEC61A2, EIF2S2, PRRX1, ADCY1, ENDOU, MAPK1, SLC2A10, DENR, NCR3, PGBD5, LAMA4, MTCH2,
THAP7, ANXA6, CNOT3, PRKDC, NAALAD2, APOBEC2, GCH1, FECH, GALNT12

Gene list: CRCGN015_MCF10A.TP53.M_24H:F22
1h-1,2,3-benzotriazole 100.82 um perturbation at 24 h in MCF10A.TP53.M (Carcinogenome)
